Gene set: BRD-K45941986
Species: Homo sapiens
Database: Harmonizome dataset LINCS L1000 CMAP Chemical Perturbation Consensus Signatures
Set type: small molecule perturbation
Association: gene-small molecule associations by differential expression of gene following small molecule perturbation
Measurement: gene expression by L1000 assay

Increased expression (248):
HTR1A MCAT MAP2 IL9 TMEM177 LTB4R GPC5 PCDH8 SLC4A8 TTLL12 ITPKA CCL1 CUX2 ERVMER34-1 SHH H1-3 EDC3 CDH10 PMEPA1 CACNG4 LRRC3 HKDC1 STOML1 INSL6 FOXRED2
PPY2P CATSPERZ BAIAP2 DDRGK1 THOC5 TNFRSF11A CAMK4 LRP1B CLDN11 GFOD1 HCK ZNF613 ADO SH2D3A KLK2 BTNL2 ITPK1 ZC3H3 DKK4 PPP1R2C ELOVL2 ERC2 PANK2 PIN1P1 DNMT3L
NF2 ALOX12B MOBP SPOCK3 HOXB13 NCS1 CHRM3 TACO1 SLC52A2 PRLH PES1 CBX3 SLC49A3 FNDC4 LILRA1 P2RX2 SPINT3 LHX2 RAB11B FRMPD4 OR2J3 ASPHD1 ENTPD6 RAB11FIP5 ACOT8
DPYSL3 FBXO24 OXCT2 PITX3 CPA4 SOX18 MAPK11 SORBS3 LSP1 TRIM36 TEAD4 ANGPT4 NECAB3 LRRC20 FBXL18 AIMP2 ACP3 SNRPB NOC4L CINP RLBP1 ADAM11 BOP1 ADGRE1 GJA5
RSPH6A R3HDM4 TREX2 CDH9 PTGER1 PPCDC CPTP ZNF79 UTF1 CRYGC GRIA3 AP5S1 POLR2D H1-1 WDR62 DTYMK RPGRIP1 NTRK3 G6PC3 HGH1 ADGRB2 LY6G6C CCAR2 PCIF1 MYBL1
PPY SH3TC1 ARR3 ATIC MAZ MCM5 DNAJB12 GNA12 GSC2 PDLIM2 SOX21 EXOSC4 PTDSS1 MSLN INTS7 MAP3K10 PRKCE OSBPL7 GNMT TRMT61A MTG1 B3GALT1 PRM2 FXYD7 SYTL2
DENND2A LRTM1 GAS2 LMF2 PITPNB TXNRD2 RGS12 PLEC NECTIN1 OCM2 SHC3 RECQL5 CHMP4A APOL5 GPR39 PAPOLB FOXD2 BZW2 SOX15 TNFRSF12A MRPL41 COASY GRID2 PRM1 CHAF1A
ETV4 OR3A1 CRIP2 EMX1 PPDPF PRSS50 CACNG1 FAM131B CSE1L POLM JPT1 ENTREP2 HAUS7 DPEP3 PHLDA3 PRR34 GAS2L1 COQ8B CSTF1 CCK TNFRSF4 FOXD3 TSSK2 LILRP2 LGALS14
SSTR1 ZNF391 RFPL1S NELL1 SCNN1B BTNL8 LORICRIN SH3GLB2 GALR1 CEBPA GUCY1B2 PGM5 TSPAN8 GPR32 RLN1 SPI1 SLC24A2 DRG1 PSMF1 MYCNOS CEND1 B3GAT1 HSD3B1 NR5A1 POU3F3
GRIN2D INKA2 FGF8 ABO CRHR2 PART1 MVK OR51E2 SH3GL3 PLXNB3 UNG GNRH2 PCDHGC3 TERF1 TRABD ADAMTSL2 OR10J1 LYZL6 CDH8 POU6F2 CAMK2N1 PEX10 GRM2

Decreased expression (177):
RBM6, TP53BP2, MED17, PLPP3, MCF2L, BTG1, PDIA4, MYLIP, SNIP1, COL15A1, UXT, RHCE, RSRC2, ZNF274, TUT4, MSL2, PUM1, USP47, CWC25, BTN2A2, KIT, SENP6, SLIT2, HOXB2, POU2AF1,
BEX4, TNFAIP3, DLG1, BRD2, CYTIP, GTF2E2, DDR2, FGF9, SLC2A3, OSBP, DUSP10, SATB1, SIAH2, RAB27A, NMRK1, GNA11, PRCP, MXI1, TNC, PLPBP, MCM2, ZNF175, RPL36AL, SORBS2, CAPN7,
PIBF1, ERCC5, SLC35B1, TGDS, CRKL, RPL11, MAPK9, PPP2CB, BCCIP, GOLIM4, LSM1, PLAA, NSD3, STX3, ZCCHC8, ARMCX2, ELF1, BTN2A1, AMT, BCL2, PABPC1, SMC3, NFIL3, BCL7B, CD69,
GCLM, ZNF75D, SYF2, DCTN6, NASP, LMBRD1, ZFP36L2, CLIP1, TXLNA, RPAP3, ACSM5, KMT5B, CENPC, PROS1, ARMCX1, PRSS53, HBP1, RSU1, BAG4, ZDHHC11, GPBP1L1, RPS20, CST7, PLCD1, COPB1,
TENT5A, A2M, BPGM, LTB, TESMIN, WDR19, SELP, CCR2, EXOC2, FTL, CD53, PIK3R4, GYPB, SCP2, MMP8, CBLN1, SHANK2, DYNC1LI2, SUMO1, RBM5, MTO1, TRIM13, EDEM1, ANKRD13C-DT, MASP2,
CYLC1, FCHSD2, NMD3, HTATSF1, GTF2B, YES1, MBTPS1, KCNJ14, SLC20A2, NR4A2, MSRB2, ADAMTS1, BCKDHA, TRAF6, NAA15, LZTFL1, GPR183, DDHD2, COQ10B, BBS9, TENT5C, IRAG2, COPB2, RPL18, ABI1,
ERLIN2, MRPL44, SERPINH1, KAT5, ATP2B4, SCGB2A1, RPS3, CXCL9, LAX1, GMCL1, NFKBIA, PSMD9, NNT, ZBTB43, TMEM120B, TNPO3, SLC39A6, LIMA1, UBE2V1, GGNBP2, GNL2, DRC9, ATAD2B, CTR9, RPL35A,
NFKB1, LRRC23
